# Allopurinol_NCI-H23

Organism: Homo sapiens
Source: Harmonizome dataset Tahoe Therapeutics Tahoe 100M Perturbation Atlas
Set type: drug perturbation
Association: gene-drug perturbation associations by differential expression of gene following drug perturbation
Measurement: gene expression by RNA-seq

Allopurinol perturbation in NCI-H23 cell line (Tahoe Therapeutics)

Increased expression (100):
- HSP90AB1 (heat shock protein 90 alpha family class B member 1)
- EEF2 (eukaryotic translation elongation factor 2)
- TXNRD1 (thioredoxin reductase 1)
- CSDE1 (cold shock domain containing E1)
- TFPI2 (tissue factor pathway inhibitor 2)
- TRIO (trio Rho guanine nucleotide exchange factor)
- TPM3 (tropomyosin 3)
- KTN1 (kinectin 1)
- RBM39 (RNA binding motif protein 39)
- KDM2A (lysine demethylase 2A)
- ERRFI1 (ERBB receptor feedback inhibitor 1)
- PABPC1 (poly(A) binding protein cytoplasmic 1)
- NPM1 (nucleophosmin 1)
- GOLGB1 (golgin B1)
- POLR2A (RNA polymerase II subunit A)
- HIVEP2 (HIVEP zinc finger 2)
- MORF4L2 (mortality factor 4 like 2)
- PCBP2 (poly(rC) binding protein 2)
- EEF1A1 (eukaryotic translation elongation factor 1 alpha 1)
- USP34 (ubiquitin specific peptidase 34)
- CALM2 (calmodulin 2)
- COPA (coat protein complex I subunit alpha)
- KPNA4 (karyopherin subunit alpha 4)
- NIPBL (NIPBL cohesin loading factor)
- IPO7 (importin 7)
- KIF5B (kinesin family member 5B)
- RAB7A (RAB7A, member RAS oncogene family)
- JMJD1C (jumonji domain containing 1C)
- ZBTB20 (zinc finger and BTB domain containing 20)
- SPAG9 (sperm associated antigen 9)
- SFPQ (splicing factor proline and glutamine rich)
- YWHAE (tyrosine 3-monooxygenase/tryptophan 5-monooxygenase activation protein epsilon)
- GRAMD1B (GRAM domain containing 1B)
- XPO1 (exportin 1)
- ZNF638 (zinc finger protein 638)
- ZFC3H1 (zinc finger C3H1-type containing)
- UBR4 (ubiquitin protein ligase E3 component n-recognin 4)
- KDM3A (lysine demethylase 3A)
- ASH1L (ASH1 like histone lysine methyltransferase)
- EIF3A (eukaryotic translation initiation factor 3 subunit A)
- IGF2BP3 (insulin like growth factor 2 mRNA binding protein 3)
- CCNL1 (cyclin L1)
- OGA (O-GlcNAcase)
- CRY1 (cryptochrome circadian regulator 1)
- MACF1 (microtubule actin crosslinking factor 1)
- EXOC6B (exocyst complex component 6B)
- PRRC2C (proline rich coiled-coil 2C)
- MKI67 (marker of proliferation Ki-67)
- MARCHF4 (membrane associated ring-CH-type finger 4)
- ITGB1 (integrin subunit beta 1)
- ANO6 (anoctamin 6)
- MCL1 (MCL1 apoptosis regulator, BCL2 family member)
- GOLGA4 (golgin A4)
- CSNK1A1 (casein kinase 1 alpha 1)
- SNRNP200 (small nuclear ribonucleoprotein U5 subunit 200)
- APP (amyloid beta precursor protein)
- SF3B1 (splicing factor 3b subunit 1)
- PTK2 (protein tyrosine kinase 2)
- DDX5 (DEAD-box helicase 5)
- CLTC (clathrin heavy chain)
- GFPT1 (glutamine--fructose-6-phosphate transaminase 1)
- ZFAND3 (zinc finger AN1-type containing 3)
- PGK1 (phosphoglycerate kinase 1)
- DNAJC5 (DnaJ heat shock protein family (Hsp40) member C5)
- SMAD3 (SMAD family member 3)
- RTN4 (reticulon 4)
- HNRNPH1 (heterogeneous nuclear ribonucleoprotein H1)
- RB1CC1 (RB1 inducible coiled-coil 1)
- MNAT1 (MNAT1 component of CDK activating kinase)
- NCOR1 (nuclear receptor corepressor 1)
- MYH9 (myosin heavy chain 9)
- GNAI3 (G protein subunit alpha i3)
- MKLN1 (muskelin 1)
- NCAPD2 (non-SMC condensin I complex subunit D2)
- UBAP2L (ubiquitin associated protein 2 like)
- SRRM1 (serine and arginine repetitive matrix 1)
- SBNO1 (strawberry notch homolog 1)
- STK4 (serine/threonine kinase 4)
- MATR3 (matrin 3)
- WNK1 (WNK lysine deficient protein kinase 1)
- ETS1 (ETS proto-oncogene 1, transcription factor)
- HDLBP (high density lipoprotein binding protein)
- PPP2R5E (protein phosphatase 2 regulatory subunit B'epsilon)
- SRPK1 (SRSF protein kinase 1)
- EIF4B (eukaryotic translation initiation factor 4B)
- NFAT5 (nuclear factor of activated T cells 5)
- CRIM1 (cysteine rich transmembrane BMP regulator 1)
- BNIP3L (BCL2 interacting protein 3 like)
- EXOC4 (exocyst complex component 4)
- FER (FER tyrosine kinase)
- RASAL2 (RAS protein activator like 2)
- CCDC47 (coiled-coil domain containing 47)
- HSP90B1 (heat shock protein 90 beta family member 1)
- RAD51B (RAD51 paralog B)
- PPP6R3 (protein phosphatase 6 regulatory subunit 3)
- EIF4G3 (eukaryotic translation initiation factor 4 gamma 3)
- FLNA (filamin A)
- ZCCHC7 (zinc finger CCHC-type containing 7)
- ERC1 (ELKS/RAB6-interacting/CAST family member 1)
- ARHGAP5 (Rho GTPase activating protein 5)

Decreased expression (100):
GAPDH, TMSB10, ITPR2, AKAP12, HMGA2, PTMA, RPS8, ACTG1, RPLP1, RPS19, RPL35A, PFN1, RPS21, GNAS, RIMS2, PITPNC1, POTEF, IFI6, RPS27, RPS10, RPL36, TPM2, RPL28, PDE10A, RPS29,
RPS15, VCL, RPS6, OSMR, TANC2, HLA-B, MARCKS, RPL35, TPT1, TPI1, MT2A, FTL, RPL34, PHLDB2, RYR3, RPL37, RPL11, ENO1, RPL27, TPM4, RPL38, RPL31, THSD4, TUBA1B, PSMA7,
PKM, RPL23, CDKAL1, GSTP1, NCOA7, VIM, RPL26, COL5A2, RPL36A, RPLP2, PRH1, RPL9, STC1, SLC8A1, RPS25, WWOX, UGCG, RPL19, RPL39, S100A11, ATP5F1E, TRIM9, RPS26, PFKFB4, COXFA4L3,
TRMT11, TBC1D8, BNC2, PDIA3, RPS5, RPS14, RPLP0, PYGL, RPL10A, RPL12, S100A10, EPAS1, STAT3, TFPI, RPS20, KIRREL1, TCIM, GLO1, ROMO1, RPS3, PTMS, RPL5, SYNE2, CITED2, ROBO1
